LJP005 BT20 3H-GSK-1059615-10
Homo sapiens, Enrichr library LINCS L1000 Chem Pert

Set type: genes differentially expressed after treatment with a drug or compound
Resource: https://clue.io/

Up-regulated or higher (47):
ABAT, ADD3, ANKRD36B, AZGP1, BLNK, C1S, CBLB, CCL20, CDKN1B, CFB, CP, CRP, DENND2D, DEPP1, EIF1AY, FGA, FGFR3, FGG, GABARAPL1, GLUL, GOLGA8B, HSD11B1, IFI27, IFITM1, IGFBP1,
IGFBP2, IL6ST, KHDC4, LCN2, LPAR6, LPIN2, MKRN1, NEAT1, ORM1, PDGFRA, PMAIP1, RASGRP1, RBP4, RPS4Y1, SCPEP1, SERPINA5, SERPINF1, SOD2, STC2, TNFSF10, TSC22D3, VNN1

Down-regulated or lower (22):
S100A2, TIMM9, CXCR4, AGRN, TLCD3A, IER2, CA2, IER3, VAMP8, PLK1, FOSL1, EIF5, RFC2, S100A7, KRT7, EAF2, HLA-DQA1, PODXL, MALL, DUSP4, PUF60, PHLDA2
